Gene set: CPC002 HCC515 6H-digoxigenin-10.0
Species: Homo sapiens
Database: Enrichr library LINCS L1000 Chem Pert
Set type: genes differentially expressed after treatment with a drug or compound
Resource: https://clue.io/

Up-regulated or higher (60):
- GUCY1B1 (guanylate cyclase 1 soluble subunit beta 1)
- CEP135 (centrosomal protein 135)
- ACSBG1 (acyl-CoA synthetase bubblegum family member 1)
- BLK (BLK proto-oncogene, Src family tyrosine kinase)
- NR4A3 (nuclear receptor subfamily 4 group A member 3)
- AK2 (adenylate kinase 2)
- FAM234B (family with sequence similarity 234 member B)
- BRAP (BRCA1 associated protein)
- KLRC3 (killer cell lectin like receptor C3)
- MAP3K3 (mitogen-activated protein kinase kinase kinase 3)
- IMPG1 (interphotoreceptor matrix proteoglycan 1)
- ITGB3 (integrin subunit beta 3)
- CLN5 (CLN5 lysosomal BMP synthase)
- MIS18A (MIS18 kinetochore protein A)
- DOK4 (docking protein 4)
- ST3GAL6 (ST3 beta-galactoside alpha-2,3-sialyltransferase 6)
- REEP4 (receptor accessory protein 4)
- ZNF10 (zinc finger protein 10)
- PMPCA (peptidase, mitochondrial processing subunit alpha)
- CBLB (Cbl proto-oncogene B)
- GCAT (glycine C-acetyltransferase)
- APOOL (apolipoprotein O like)
- NQO2 (N-ribosyldihydronicotinamide:quinone dehydrogenase 2)
- CTRB2 (chymotrypsinogen B2)
- CREBZF (CREB/ATF bZIP transcription factor)
- RPL31 (ribosomal protein L31)
- SMYD3 (SET and MYND domain containing 3)
- CENPN (centromere protein N)
- CEP104 (centrosomal protein 104)
- CYP2A7 (cytochrome P450 family 2 subfamily A member 7)
- VIPAS39 (VPS33B interacting protein, apical-basolateral polarity regulator, spe-39 homolog)
- UTP14A (UTP14A small subunit processome component)
- GPRASP3 (G protein-coupled receptor associated sorting protein family member 3)
- CCND2 (cyclin D2)
- AMDHD2 (amidohydrolase domain containing 2)
- PNLIPRP2 (pancreatic lipase related protein 2 (gene/pseudogene))
- MARS1 (methionyl-tRNA synthetase 1)
- ADRA1A (adrenoceptor alpha 1A)
- AKAP13 (A-kinase anchoring protein 13)
- CIB2 (calcium and integrin binding family member 2)
- IKZF1 (IKAROS family zinc finger 1)
- GUF1 (GTP binding elongation factor GUF1)
- TCF3 (transcription factor 3)
- EPS8 (EGFR pathway substrate 8, signaling adaptor)
- NFX1 (nuclear transcription factor, X-box binding 1)
- NR2F6 (nuclear receptor subfamily 2 group F member 6)
- HES1 (hes family bHLH transcription factor 1)
- AMZ2 (archaelysin family metallopeptidase 2)
- ADRB3 (adrenoceptor beta 3)
- TCP10L3 (t-complex 10 like 3 (pseudogene))
- IFNA2 (interferon alpha 2)
- RARB (retinoic acid receptor beta)
- CHKB (choline kinase beta)
- CCDC25 (coiled-coil domain containing 25)
- CD163 (CD163 molecule)
- IL16 (interleukin 16)
- ABCD3 (ATP binding cassette subfamily D member 3)
- NT5DC2 (5'-nucleotidase domain containing 2)
- BRD3OS (BRD3 opposite strand)
- BAZ2A (bromodomain adjacent to zinc finger domain 2A)

Down-regulated or lower (36):
- ABHD17A (abhydrolase domain containing 17A, depalmitoylase)
- ADRB2 (adrenoceptor beta 2)
- ALX1 (ALX homeobox 1)
- ANKRA2 (ankyrin repeat family A member 2)
- ARL4C (ARF like GTPase 4C)
- ATRAID (all-trans retinoic acid induced differentiation factor)
- BNC2 (basonuclin zinc finger protein 2)
- C3 (complement C3)
- CALM1 (calmodulin 1)
- CAPN9 (calpain 9)
- CAT (catalase)
- CCDC85B (coiled-coil domain containing 85B)
- CENPC (centromere protein C)
- CLU (clusterin)
- CNIH1 (cornichon family member 1)
- CTSD (cathepsin D)
- CXCR4 (C-X-C motif chemokine receptor 4)
- DAPK2 (death associated protein kinase 2)
- DAPK3 (death associated protein kinase 3)
- DICER1 (dicer 1, ribonuclease III)
- DOCK6 (dedicator of cytokinesis 6)
- ELAVL1 (ELAV like RNA binding protein 1)
- EML3 (EMAP like 3)
- EPS8L2 (EPS8 signaling adaptor L2)
- FASTKD5 (FASTK mitochondrial RNA regulator 5)
- GPD2 (glycerol-3-phosphate dehydrogenase 2)
- GRIA4 (glutamate ionotropic receptor AMPA type subunit 4)
- HABP4 (hyaluronan binding protein 4)
- HOXD10 (homeobox D10)
- ITGB3BP (integrin subunit beta 3 binding protein)
- JADE2 (jade family PHD finger 2)
- MIA2 (MIA SH3 domain ER export factor 2)
- MTMR1 (myotubularin related protein 1)
- NOLC1 (nucleolar and coiled-body phosphoprotein 1)
- RFC2 (replication factor C subunit 2)
- SLC19A4P (solute carrier family 19 member 4, pseudogene)
